# SHPK

Organism: Homo sapiens
Source: CM4AI KOLF21J CRISPRi Gene Perturbation Atlas, Harmonizome

Up-regulated genes (233):
GLRB, GPT, CNOT6L, EPCIP, RNASE13, BOLL, PDZK1IP1, LY6G6C, PEAR1, TREML2, GPR20, ALPG, APOL4, FAM240C, COL4A4, NENF, CYB5R2, WT1, OR2A2, CD34, TCAF2, ERAS, RS1, TPSD1, PBOV1,
TRPV5, EGR3, OR6J1, OR52P1, H4C16, VCX3A, BSPH1, ELMO2, PLLP, CIMAP1D, LRRC70, RUFY4, TMPRSS13, CATSPER3, LCN10, PLA2G5, LIF, ALLC, CABP4, MYH2, NUDT4, GALNT15, NCR1, ZBTB11, DERPC,
XYLB, ABCG2, HBG2, CALHM2, SLC15A4, GTF2A1L, PALMD, CHRDL2, SCN10A, HSD11B1, CYP1A2, KLHL38, ZFPM1, SULT1E1, GREM1, PDIA2, MROH5, OR2L2, KLRF2, WDR46, H3C3, COX7A1, KCNJ15, TMEM132D, C2CD4D,
MAPK14, TMEM88, TRAF4, BTG4, NUTM2F, PLA2G4A, CXCR6, MAP1LC3C, RLIG1, APCDD1L, DRD2, ORM2, TGM4, SHCBP1L, GUCA1C, COL19A1, HBA1, WNT8B, SMCO2, NPAS4, WFDC10A, PSG3, LHB, GALR3, SLC15A5,
IL5, ADIG, GLUD2, TMEM175, MS4A6E, DHX36, TSPAN19, TBX20, CCN3, RIBC1, LRRN4CL, ASCL3, OAZ3, IL11RA, GABRD, ADAMTSL1, C10orf67, CD52, DUOX2, MPDU1, SUMO3, ASB12, MPL, EPO, SIX2,
NR2C1, DENR, DPP8, LBP, CIMAP2, SPNS3, PTPRH, RNF113B, POF1B, CNTF, OR13G1, GREP1, H2BC12L, GABRR2, ANAPC7, SPDYC, NLRP14, FGF9, DECR2, OR52E5, PDPK1, C9orf57, LOC128125816, REN, SCGN,
RUBCN, ZNF470, ANKRD55, SCFD2, STYXL2, CARMIL3, SLC4A1, KCNA2, PEX7, DACH1, IRF8, C1orf146, RNASE11, SLC25A52, WNT2B, CAPSL, FOLR3, CRKL, ZXDC, RTL9, PCDHB4, ABRA, SPMIP1, FITM1, HOXD3,
RERGL, STON2, MYOT, GUCY1A1, SCGB1D4, EZH2, NDRG1, PCDHB10, HSPB6, LAMP3, DOK7, EIF2S3B, C20orf202, ADCY4, OR56B1, TPO, RGS9BP, OPTC, SPINK6, C5orf46, RPE65, FAXDC2, SCMH1, HMX3, FADS6,
RAET1G, ULK2, TRMT6, ZNF841, HP, ATP2B3, GIMAP2, RARB, TRIML1, ZC2HC1B, MT1A, NR5A1, FRG2C, GYS2, GGA3, BCL2L12, TNNI1, GSC, AGO4, ANO3, MMP20, AMER3, BSND, SCNN1G, CABP5,
HMBOX1, SLC5A8, LTF, SPPL3, COLEC10, FGD2, CHRD, MAGEA4
